Organism: Homo sapiens
Source: Harmonizome dataset LINCS L1000 CMAP CRISPR Knockout Consensus Signatures
Set type: gene perturbation
Association: gene-gene associations by differential expression of gene A following perturbation of gene B
Measurement: gene expression by L1000 assay

Increased expression (250):
NFKBIE, ANXA3, CRK, CHP1, COL11A1, FILIP1L, CXCL9, SFRP4, COL10A1, SORL1, ASPN, ZBTB18, CHI3L1, COMP, SLC31A2, GAS6, MTUS1, ETS2, TMEM176B, EPHB2, DIPK1A, CTSZ, G0S2, GAB2, KLK10,
NMU, PAK1, H1-0, GSTP1, BIK, LGR5, ANO1, OLR1, INHBA, HMGCS1, MAP7, AREG, FGD6, CA2, KRT7, SC5D, CXCL10, MET, ALCAM, DOCK9, TMEM176A, GARS1, TSPYL5, HSPH1, DSE,
SCAF11, SLC43A3, CD81, ERG, SOX9, PAWR, LIMCH1, NINJ1, CCP110, RAPGEF5, NCOA3, NINJ2, ACOT9, ARID4A, CD14, PDP1, RGS5, ALDH2, MECOM, EPB41L4B, RUBCNL, ZNF12, CDK9, COL5A1, KIF14,
PLAAT3, CDC34, CBLC, MAP7D1, WASHC4, DACT1, SYNJ2, TSC22D1, GREM1, KLK6, PSMD5, KRAS, ALOX5, GRAMD2B, CFTR, RTN3, CAPG, AMACR, EIF5A, NECTIN3, PXDN, NACC2, PELI1, SPAG1, PEA15,
CDKN1A, THBS1, SHB, TSC22D2, ME3, DRAM1, IL32, ARHGEF12, TNFAIP3, MYO6, CYBB, HSPA1A, CLEC7A, CARD10, CPM, FGL2, CEBPA, CPPED1, THBS2, SMCO4, PER2, RGCC, SPIN1, ESRP1, DCAF10,
FPGS, KLF7, FZD5, AZIN1, RABGAP1, MICAL2, FKBP5, IGSF6, OLFML2B, PLPP2, RNF38, TMPRSS4, LEPROT, GBA1LP, ACTB, CLDN3, KLHL2, NUAK1, KLK8, SCD, SOX4, VCAM1, LAMC2, ZNF91, IER5,
MID1IP1, SMC1A, LSM5, LIMK2, SLC7A11, SLC38A2, INSR, CDS1, EIF2S3, AUTS2, RELB, ADIRF, AHCYL1, KMT5A, C5AR1, CTSS, SLC7A7, RPS6KA2, MBD2, SMAD2, SLC38A1, KCTD12, LRRC15, PLEKHM1, SH3TC1,
KLF2, YTHDF1, SREK1IP1, HSD17B6, CD163, CYB5R2, NT5E, MARCKS, ITGA6, KCTD5, PTPRE, GBP1, MYO1C, WBP4, ZNF22, CHST15, COL8A1, ST14, PAPSS2, VPS51, PPFIBP2, EREG, NUDT9, FPR1, MYB,
PDZD2, B4GALT1, C1QB, ITGBL1, CXCL11, PTPRD, IL15, TM6SF1, RYBP, CLNS1A, P2RY13, AKR1C4, ZMAT3, ERAP1, CSF2RB, PID1, LILRB2, LTBP2, GADD45A, FXYD6, DPYD, SLC66A2, MAFB, TMCC1, FMO3,
FTH1, RARRES2, EIF6, OXA1L, RFNG, CCL2, ACSL1, BST1, PPP1R13B, KRT8, PPP1R13L, ZFP36L1, CLDN10, PLA2G4C, NFIB, BEX3, CDA, APCS, RUNX3, SLC2A2, MALL, TUBA4A, CDR2L, AVEN, MGLL

Decreased expression (250):
IGFBP5, ADI1, S100P, TGFBR3, BEX1, POLG2, PCNA, FRZB, COL4A5, MMP1, DNAJC12, TMEM45A, FXYD3, TFF1, S100A7, FCGBP, CD320, HK2, CA12, SFRP1, COL4A6, SERPINB2, AKR1B10, RNASET2, TBX2,
TSPAN13, COCH, AQP3, CTSC, PRAME, CSTA, COLEC12, TCN1, CD96, APOD, BPHL, CITED2, KRT6A, GPM6B, SELENOP, KRT5, LPCAT1, ADAMTS1, MFAP4, DSP, BLTP2, AGR2, HLA-DMA, PLCB1, TSPAN7,
MYBL1, KRT16, TUBB2A, KRT13, HOXB2, SVIL, KRT19, LGALS3BP, NPTX1, MUC5AC, SMYD3, A2M, DCT, ITGAE, GJA1, TFPI, PITPNC1, FGF13, ADARB1, MT1F, QSOX1, GOLGA8H, SERPINB6, NVL, SPINK5,
COL6A3, ATP2B4, KYNU, IKBKE, NQO1, GSTM3, MT1G, FN1, WFDC1, LYVE1, PI3, HMGN4, LXN, RNASE3, BCAS3, PDE4D, PCOLCE2, TENT5A, DMBT1, CLEC3B, ANXA6, MGP, ISYNA1, ECM1, TMEM14A,
HDDC2, IL1RAP, CXCL14, COL2A1, P2RY14, HOPX, PLAT, AKR7A2, GSTA4, NELL2, CREB3L2, MUC5B, RPL10, CRABP2, MT1X, CDCA4, NRN1, HILPDA, AGPAT1, BCL11A, IFITM1, SPART, LTBP1, MMP7, PSIP1,
CASP10, COG7, FEZ1, RPS5, ECI2, NTS, PTTG1, TENT5C, SIRT3, DLX2, AMZ2, NMRK1, SRPX, WIF1, NPIPB3, MBOAT2, PRP4K, MIA, FCMR, ALX1, GPR18, SCGB1A1, MLPH, NR0B1, AKR1C3,
COG2, GCNT3, ACTG2, DENND1B, STON1, CST7, PLEKHB1, LUM, S100B, ESR1, SPRR1B, LPP, RPP40, SDHAF3, PLTP, KLRB1, SELENBP1, RARRES1, GPX3, MAP2K6, CENPE, PDIA3, MT1H, CC2D2B, S100A8,
SH3BGR, STX8, JCHAIN, AKAP12, GTF2H5, PCYOX1L, IVNS1ABP, COL21A1, ANXA10, CEACAM7, IL2RA, DES, ABCF1, CRELD2, SERPINB3, SOHLH2, DEGS1, SMCHD1, NOTCH2NLA, OPN3, ATM, EXTL2, HOXB6, RAB38, SLURP1,
FAM162A, MEIS1, DENND1C, CREM, PIP4K2A, HLA-DOB, DYNLT3, INAVA, HPGD, SNAP25, KLRK1, DLK1, GAD1, SSR4, ATRAID, SPINK2, XCL1, TBC1D31, CLCA1, FBN2, TPBG, RNF125, HBB, SYT1, CHI3L2,
TMEM14B, CCL5, GTF2H2B, MRTFB, AFP, CAV1, CYCS, LYRM4, METTL4, SOX10, HHEX, JAM3, SLC24A3, ALG13, ACAT2, HOXA11, PRRX1, CALML3, HEY1, NES, EEF1E1, WWTR1, NKG7, ZBTB20, EHD3

Gene set: CA10
Link: https://ncbi.nlm.nih.gov/gene/56934
